Experiment: AIRE KO MOUSE GSE30129 CREEDSID GENE 1676 DOWN
Species: Mus musculus (genes given as human orthologs)
Database: ChEA3 benchmark signatures
Content: genes that go down after a single transcription factor is knocked out, knocked down or overexpressed (GEO study)

Genes (90):
ABCA1, ACAT2, ACTC1, ACVRL1, AHDC1, ANGEL1, ANKRD55, AR, ARHGAP31, ASTN2, BACE1, BBS10, CAMKK1, CCR9, CD86, CPM, CRTC3, CUL7, CYB561D1, DAG1, DDIT4, DPYSL2, DTX1, DVL2, ENG,
EXTL3, GGT1, GPR68, GRIA3, GSDMA, GSTZ1, HYLS1, ICOSLG, IFIT1, IGF1R, ITGAE, KDM5C, KLF17, KRTAP5-1, LHFPL5, LRIG1, LRRC47, MIR383, MIR675, MTSS1, NAB2, NANOS1, NCKAP1, NETO2, OAS2,
OASL, OSBPL11, PDE3B, PEPD, PHF23, PHLPP1, PLEKHO1, PMEPA1, PRDM15, PRSS43P, PYHIN1, PYY, RAB11FIP1, RFLNB, RFX7, RTN4RL1, SCARNA13, SCN2B, SPEN, SPRR1B, ST8SIA1, STAB2, STK38L, TERF2IP, TET1,
TGFBR3, TIMP2, TMEM184B, TRAT1, TRPV5, TSPAN5, TTC7A, TUFT1, TYW2, USP18, USP31, XIST, XKRX, ZC3H10, ZC3H12B
